ZNF124
Homo sapiens, CM4AI KOLF21J CRISPRi Gene Perturbation Atlas, Harmonizome

Up-regulated genes (228):
ABRA, AKR1B15, AMHR2, ANKRD2, ARHGAP40, ARR3, BBS5, BCAT2, BIN3, C1orf50, C1QL2, C20orf144, CALCA, CAPS, CASQ2, CCDC195, CES4A, CFAP65, CFL1, CGB3, CHRM5, CLDN34, CNEP1R1, COL15A1, COX7B2,
CPZ, CRYBB3, CSF1, CSMD3, CYP4B1, DCUN1D3, DDX53, DEFB131B, DKK1, DMRT1, DMRT3, DSCAM, DTD1, EBLN1, EFNA2, ENTPD3, EXOC3, FAM151A, FAM156B, FAM171A1, FAM240C, FAM43B, FAM47E, FBXO30, FBXO40,
FGF6, FOXD1, FRG2C, FSCN2, GARIN6, GATA4, GBP4, GC, GCM1, GFI1, GGT6, GH2, GJC2, GJD2, GOLGA6B, GOLGA6C, GPN1, GPR150, GPRC5D, GPRC6A, GPX5, GRAP2, GRAPL, GRIN3B, GRM8,
GSS, H2AC16, HES3, HGD, HK3, HOMEZ, HRH1, HRH4, IFIT2, IGIP, IRX4, KCNT1, KLHL33, KRT18, L3HYPDH, LHX9, LINC02798, LOC114841035, LPAR5, LRRC73, LRRTM2, LYZL6, MAEA, MAGEB17, MAML2,
MARCOL, MBD3L3, MIER1, MMP21, MNX1, MPL, MRC1, MS4A13, MS4A4A, MS4A7, MSANTD1, MUC1, MUC6, MYL10, MYO1G, NDC80, NEUROD4, NGEF, NHLRC1, NOAZFP, NOX1, NPFF, NRROS, NTRK1, NTSR2,
NUCKS1, NXPH4, NYAP2, ODF1, OIP5, OR10AG1, OR10K1, OR9G4, ORM2, OTUD6A, PCDHA13, PCDHB9, PENK, PF4V1, PGR, PHACTR1, PHOSPHO2, PLA2G2F, PLAAT4, PLSCR5, POU2AF1, POU2F3, POU4F3, PRAMEF20, PRDM6,
PRPH2, PRSS33, PSMA8, PSPN, PTGR3, PYHIN1, RAB40AL, RALGPS2, RASSF4, RGS11, RHCG, RNF222, ROPN1, RPL17, RS1, RTL9, S100A1, S100B, SCARA5, SEMG1, SERPINB11, SERTM1, SH2D5, SH3BP4, SIRAL2,
SLC46A2, SLC6A13, SLC6A2, SLC9A7, SMIM31, SPAG8, SPATA9, SPDYC, SSU72, STK38L, STX11, SYNJ1, TAS2R19, TAT, TCEA3, TEX26, TGM1, THRSP, TIGD7, TINCR, TLE6, TLR8, TMEM167B, TMEM217, TMEM52B,
TMEM82, TMIGD3, TMPRSS4, TNFRSF1B, TNR, TOMT, TPRX1, TRIM29, TRPV3, TSC22D1, TSC22D2, TSPAN31, TTC24, TTR, TUBB2B, UBE2I, UBE3B, UMOD, UNC5A, VCX3A, VSIR, WFDC1, XKR3, ZNF217, ZNF296,
ZNF33A, ZNF474, ZNF750
